# P2RY2 knockdown 96h PC3

Organism: Homo sapiens
Source: Enrichr library L1000 Kinase and GPCR Perturbations
Set type: genes differentially expressed after knockdown, knockout, mutation or overexpression of the named gene
Resource: https://clue.io/

Up-regulated or higher (300):
HR44, VPS16, SLC6A20, ZNF81, ZNF157, CRX, MGC13053, SCN11A, PART1, NR2E3, MRTFA, DZIP3, RBMXL2, KRTAP9-9, SYT12, GSG1, MC3R, DNAI7, RARS2, GCM2, PSG1, LAMA1, AP4E1, KCNH6, TEX13A,
SLC25A31, ACTL7A, PRPS1L1, CYLC2, NFATC1, E2F2, ZC2HC1C, UBC, SNTB2, ARSA, CERNA1, ZXDB, LOC92249, ITGB1, RAVER2, WNT11, SIGLEC8, ARID5B, KRT36, CTAGE11P, OR3A1, TRPC5, NIPAL3, PDE11A, ZNF549,
BRS3, LINC00588, OR7A17, LOC100287483, PEX5, GTPBP10, CLDN14, RPL12, CHRNB3, FDFT1, IFNA1, MYCNOS, KNL1, TDRKH, SPATA31C2, L3MBTL1, STAMBPL1, TSSK2, DNAJC28, CYLC1, FCGR1A, CEP290, ADGB, CNKSR2, OR2J2,
HEMK1, SHCBP1L, EXTL1, PRO2964, PRX, CAPN11, AMOT, RS1, SMG7-AS1, THSD4, GRM6, SLC2A4, FLJ20712, S1PR2, TM4SF5, EXOSC1, ZNF440, ANGEL1, HNRNPA3P1, LAMA4, RERE, RREB1, NR6A1, OR3A2, RAD51B,
H4C2, POFUT2, WT1-AS, TNP2, SLC19A4P, OR10C1, SP3P, RARS1, NPFFR1, AGRP, AGBL3, FBXO4, LTB4R2, SPICE1, MBL1P, LZTS1, OR2S2, CDH9, OR10H2, PSG3, OR2J3, LOC100505960, FAM135A, RSPH14, RAB9BP1,
FBXW10B, GSC2, MYO7B, BPNT1, DDX4, TSBP1, LOC100127886, SLCO1A2, RUNX1, ADGRV1, PPP4R4, ZNF749, CCIN, RCAN3, PDE6C, KISS1, FOXO4, NAT8B, IL10, TBC1D1, TULP2, KCNC2, SMIM2, CCT8L2, CATR1,
IRGC, SPO11, ADAM29, MAML3, ALX4, RPS16, ADAM3A, DCTN1, CRISP2, LOC644450, SCNN1D, ZNF407, ACOXL, MSR1, OR11A1, BTN1A1, NPVF, MROH9, SNX29P2, H2AC18, TAS2R3, THAP9, OR12D3, GARNL3, SEMG2,
AVPR1A, OMP, PCDHB8, PDGFB, DMC1, MTRF1L, ALLC, UBR4, GUCY2F, CASS4, FGF18, SCGN, GCM1, ASIC3, NDUFAF5, TEX12, RNF17, SCN7A, PURG, RPL14, CCDC134, EPB41L4A, AP3S2, ENTREP2, RBP3,
UBQLN3, ZNF80, DIAPH2-AS1, LOC100131532, DECR1, WNT6, TUBB7P, KCNH1, HHLA2, QTGAL, LOC441601, MROH7, RFX3, THPO, SLC38A7, OR7A10, TMEM94, ZNF780B, SCAND1, BBS9, SLC25A23, TAS2R13, TUBA1B, CLCA3P, SPATA31F2P,
RIN3, ZNF205-AS1, LINC00837, THRB, BTC, JAK3, RAB40A, ZPBP, PKD2L2, H4C4, OR7E87P, LRRN2, CINP, C2orf42, SLC4A10, CAPN10, ANKRD36BP2, PDHA2, FBXO22, TSKS, TIGD6, ZNF674, PSG2, INSL3, ASCL2,
VHL, BABAM2, HCG4B, CFAP68, PDC, FETUB, RPL3, FEZF2, PKDREJ, CACNA1C, LOC100130354, TTTY2, SARDH, USP27X, MGAT5, OR2F2, GLRA1, ABCC9, DUSP22, PMFBP1, CCDC121, ICAM5, OSGIN2, CSNK1G1, RFPL1,
PRM2, TEX41, TBC1D22A, RPS14, PCDH11X, ZNF345, PLSCR2, H4C8, CHRNB4, FRMD4B, LDHAL6B, OR2W1, XYLB, BPESC1, SEC14L3, ADCY10, BRDT, FRMPD1, HAAO, SPOUT1, GK2, PAPOLB, ANKRD7, INSL6, PGK2

Down-regulated or lower (300):
ZNF335, AKAP8, MAPK1IP1L, SPINT3, LOC100131298, NPAS3, DAB1, HPS6, KIF20B, LOC100129648, MCM3AP, PADI1, ZNF221, ZHX3, CHRM2, MTF1, PPP6R3, EXOSC2, APBA1, CPNE7, SLC14A2, TRIM32, CHRM5, ARHGEF15, FLRT1,
CCL16, PTH1R, FZR1, AZGP1P1, ADPRH, DCAKD, SART3, TRPM6, KRT38, IRS4, BRSK2, GPR21, TACR1, MTMR10, HDAC6, NPHP1, AKIRIN2-AS1, FAM66D, BST1, NPAP1, BPY2, LLGL1, CROCCP3, OR7C1, FCN2,
HAP1, GNAI2, TCL6, FOXJ2, OGG1, COX10, HOXA6, CPAP, MEPE, ATF7, PREX2, C1QL1, RHBG, DLGAP2, FRMD8, OGFR, LOC100507009, ADAM5, MTNR1A, STX11, ATP1A3, PPP5C, MT4, RUNX2, SIRPB1,
FGD1, LBX1, STAB2, SEPTIN4, TUBGCP2, OR5I1, RPS3A, HPCAL4, BORCS8, VAV2, AVPR1B, TUB, NKRF, HLA-DOA, LOC730227, SCAND2P, PFKFB1, KRT33B, OR1A1, HCN4, COLQ, OPRM1, ARMC8, MBTPS2, REG1CP,
GNAO1, PBOV1, MUSK, HPSE2, KIR3DX1, ZNF550, OR1D2, CEP41, QTMAN, GNB3, SLC13A3, CNGB3, HRH3, CMKLR1, USP49, NOS1, KCNJ5, MBOAT7, SMAD4, MTOR, GLRA2, YWHAH-AS1, TOP3A, PRSS53, ADAM20,
IFNA10, MAP3K10, PUS1, ADRA1A, FCAR, WNT8B, SHC3, POP7, ETV3, MRM1, CLCNKB, TNR, POU3F1, GRM1, CCR4, RDH8, HROB, RNF2, TRBV10-2, RPS25, ANP32CP, SLC66A1, SHANK1, CYP3A4, ZNF442,
NKX2-5, GRK1, BUD31, CBX2, NUDCD3, GBF1, ZNF507, SLC22A13, KCNJ1, RABL6, FOXE3, ZNF197, PCDHB1, KCNC4, MCMBP, ALKBH4, LOC145678, TBX5, RBMY2FP, CDH20, PRKN, NPAT, KLHL29, ATP5MC2, NKX6-1,
MTSS2, ZBED4, DMWD, HOXC8, APC, PRY, E2F8, TNK1, MYL3, CRHR1, KRT19, GPATCH4, LRRC41, HMG20B, BMP8B, OR7C2, CHRNE, GRIA4, SPN, RRP1, INSRR, ELOA, RALGAPB, KCNA2, TRPV5,
CCKAR, PRKAA2, MON2, GDNF, HECW1, SDHB, RHO, BRD7P3, KIAA1614, CACNA1G, MMP26, MASP1, EFR3B, TSPY1, RAB14, ERCC4, TAF4B, OR1F1, DGCR5, ATG5, MYO15A, MAN1A2, SS18, LOC51145, TCP10L,
ZNF747, ZFYVE9, NYX, EPO, KCNAB3, CASR, FGF6, SLC22A14, TM9SF3, ATG10, CDH8, MPHOSPH9, SYT2, KIR2DS1, KIR2DL3, IL36A, ZNF79, ZNF141, LRRC75B, CDK5R1, H2AC16, GP1BA, WASHC5, LUZP2, TFAP4,
FAM3C, ERC2-IT1, ANKRD26, HEATR1, ZNF250, SRSF8, EDRF1, FSTL4, PPP2R1A, OCLM, GABRD, OLIG2, VPS53, JPT2, PAK6, LOC284244, ZIC4, MAFK, TRIM48, DLD, PHLPP2, RPS2P45, NLRP3, SLC8A1, TAS2R4,
LDB3, RIF1, SNRPD1, DNAJC16, ZNF286A, SLC5A7, KCNH4, TIMELESS, RND2, B3GALT1, PLAC4, KRTAP4-7, GTF3C4, TAS2R7, ACTG1, CDK2, LIMK1, CEACAM3, ZNF484, OR12D2, PCDHA2, AKAP7, ESRRB, OR52A1, BEST2
